Organism: Homo sapiens
Source: Enrichr library RNAseq Automatic GEO Signatures Human
Set type: genes differentially expressed between conditions of a GEO RNA-seq study

Up-regulated or higher (250):
ABCA1, AC010980.2, AC013461.1, AC018755.18, AC090094.1, ACER3, ADAM9, ADAP2, ADIPOR1, ADM, AGPAT2, AIFM3, ANAPC13, ANKRD50, ANXA2, ANXA5, AP1S2, AP2A2, AP3S1, APP, ARHGAP22, ARHGAP26, ARHGAP27, ARHGEF10L, ARHGEF11,
ARHGEF40, ARL6IP6, ARMCX1, ATP6V0B, ATP6V1C1, BCAT1, BRI3, BTBD3, C1orf162, C5AR1, C8orf58, CAMKK1, CAPG, CAPZA2, CCDC149, CCNYL1, CCR1, CD14, CD151, CD163, CHST15, CNP, COMMD8, CPNE2, CREB3,
CREG1, CTD-2192J16.17, CTNNA1, CTNNBL1, CTSB, CTSD, CUEDC1, CYB5R4, CYFIP1, CYP1B1, CYP2S1, DDAH2, DDX50P1, DDX60L, DEDD2, DEGS1, DHRS9, DMXL2, DNAAF9, DNTTIP1, DOCK7, DOK3, DUSP3, EEPD1, EMILIN2,
ENG, EPB41L3, EPHB2, EVI5, FAH, FCER1G, FCGR2A, FCGRT, FLOT1, FOS, FPR3, FTL, FZD5, GADD45GIP1, GALE, GAS2L3, GAS7, GASK1B, GBE1, GBGT1, GCNT3, GLUL, GMFB, GNB2, GPR162,
GPR37L1, GRAMD4, GRB2, GRN, GSDME, HCK, HMOX1, HNMT, HOMER3, HS3ST1, HSD17B10, IER3, IFI30, IFIT1, IFITM10, IKBKGP1, IL10, IL10RB, ITSN1, KCP, KDELR1, KDELR2, LACC1, LGALS1, LGALS3,
LGMN, LHFPL2, LILRA6, LIN7A, LPAR6, LRP1, LRRC25, LRRC59, LTBR, LY96, LYL1, MACROH2A1, MAFB, MAP7D1, MARCKS, MBOAT7, MCOLN1, MERTK, MFSD1, MPEG1, MPP1, MROH1, MS4A4A, MS4A7, MSR1,
MYO5A, MYO9B, NCEH1, NCF2, NID1, NPL, NUTM2B, OAF, OSBPL11, PCMT1, PCTP, PDIA5, PDK4, PI4K2A, PLA2G7, PLEKHM2, PLEKHO2, PLIN2, PLIN3, PLLP, PLPPR2, PMP22, POM121B, PPEF2, PTTG1IP,
RAB10, RBMS1P1, RCBTB2, RCVRN, RGS19, RIN2, RNASE1, RNASE6, RNF13, RP11-295K3.1, RP11-497H16.7, RP1L1, RP4-682C21.2, RP5-864K19.6, RRAGD, S100A11, SCAMP2, SCYL1, SDCBP, SEC24D, SEMA6B, SEPTIN10, SERINC5, SGSH, SGTB,
SHTN1, SIGLEC14, SIGLEC9, SIPA1L2, SIRPA, SLC25A24, SLC26A11, SLC36A1, SLC37A2, SLC4A2, SLC6A6, SLC9A6, SMPDL3A, SNX2, SPI1, SPIRE1, SPNS1, SPRY3, SPTLC1, STAB1, STARD13, STBD1, SWAP70, TBC1D2, TBXAS1,
TCEAL9, TDRD6, THBS1, TLR4, TM2D2, TMEM144, TMEM163, TNNI2, TNS1, TOR2A, TPD52L2, TPRA1, TRIM36, TRIQK, TTYH3, UBXN2B, UBXN6, VSIG10L, WDFY3, WLS, XCR1, ZBED1, ZNF438, ZNF503, ZNF804A

Down-regulated or lower (250):
AASS, AC010547.9, AC010970.2, AC093616.4, ACTR1B, ADAT2, ADRB2, AGAP6, AHI1, AICDA, AKR1C7P, AL078584.1, ALOX5AP, AMOT, AMPH, ANKRD44, ANP32E, AP000304.12, ARHGAP11B, ARHGEF12, ARHGEF3, ARK2C, ARL4D, ATAD1, ATG4D,
BBX, BCL2L15, BCO2, BLM, BMP8B, BRD3, BSPRY, BTBD8, C16orf46, C1orf56, C2orf15, C9orf85, CCNB1IP1, CDC20B, CDC40, CENPP, CH17-258A22.4, CHDH, CILK1, CLK4, CLSPN, CNTNAP3B, COL24A1, COLGALT2, CRABP2,
CSF1, CSPG4P10, CST7, CSTF2T, CTAGE4, CTD-2179L22.1, CTD-2311M21.2, CTD-2568A17.1, CTD-2583A14.10, CTPS2, CX3CR1, CXorf65, DCAF8, DCLRE1A, DDTL, DHRS11, DPY19L2P2, DSEL, DTHD1, DUSP8P5, DZANK1, DZIP3, EDARADD, EMSY, ENPP4,
EPM2AIP1, F2R, FAM174B, FAM228B, FBLN1, FKBP11, FNBP4, FNTA, FRRS1L, GABRE, GFI1, GNG8, GNLY, GPLD1, GPR15, GPR174, GPR85, GRM6, H4C16, HCN2, HMGB1P5, HOOK2, HOPX, IFT80, IKZF2,
IL18R1, IL27RA, IL2RG, INTS6L, KCNJ6, KLC2, KLHL23, KLLN, KLRK1, LAX1, LPAL2, LSM8, LYST, MAB21L3, MAGI2, MAGOHB, MAP7D3, MATK, MATN2, MBTD1, MCPH1, MCTP2, MED9, MEST, METTL21EP,
MT-ATP6, MT-ATP8, MT-CO1, MT-CO2, MT-CO3, MT-CYB, MT-ND1, MT-ND2, MT-ND3, MT-ND4, MT-ND4L, MT-ND5, MT-ND6, MTATP6P1, MTCO1P12, MTND2P28, MTRNR2L1, MTRNR2L11, MTRNR2L12, MTRNR2L6, MTRNR2L8, MYO1B, MYORG, NASP, NCR3,
NDRG4, NEBL, NEO1, NKRF, NPIPA7, OFD1, OTUD7B, PARP15, PARPBP, PCOLCE, PDE7B, PGM5P2, PHLDA3, PIGB, PLCXD2, POLE2, POPDC2, PPP2R2B, PRF1, PRKAA1, PRPF38B, PRPF39, PYHIN1, RAB23, RAD51C,
RAPGEF5, RBAK, RBM41, RGPD1, RNF207, RNF43, RP11-153I24.5, RP11-307A17.2, RP11-335G20.7, RP11-452D12.1, RP11-552F3.12, RP11-55J15.2, RP11-56M3.1, RP11-641D5.1, RP11-74M13.4, RPAP2, RPL23AP87, RPS6KA3, RRAS2, S1PR5, SAAL1, SENP3-EIF4A1, SEPTIN11, SHF, SKA1,
SLC4A4, SLC4A5, SLCO4C1, SMKR1, SNAI3, SPRYD4, ST8SIA5, ST8SIA6, STAG3L2, SYBU, SYNM, SYT2, TBX21, TDP1, TGFB3, THAP5, TIE1, TIGIT, TLCD4-RWDD3, TMED6, TMEM217, TMEM266, TMSB15B, TPRXL, TRAV12-1,
TRAV19, TRAV2, TRGV3, TRIM72, TRMT10B, TSPAN6, TYMS, UPF3B, VPS13A, VXN, WHAMMP3, YLPM1, ZBTB39, ZDHHC14, ZMYND10, ZNF154, ZNF155, ZNF229, ZNF625, ZNF684, ZNF7, ZNF726, ZNF766, ZNF843, ZSCAN16

Gene list: Mild Enterovirus 71 Isolates GSE135964 2
Study: GSE135964
